Organism: Homo sapiens
Source: Enrichr library LINCS L1000 Chem Pert
Set type: genes differentially expressed after treatment with a drug or compound
Resource: https://clue.io/

Up-regulated or higher (9):
CBS, CDC50B, SIK1, KLF4, GPNMB, NIBAN1, INPP4B, IGHD, CD9

Down-regulated or lower (3):
- CXCL13 (C-X-C motif chemokine ligand 13)
- S100P (S100 calcium binding protein P)
- TM4SF1 (transmembrane 4 L six family member 1)

Gene list: LJP009 A549 24H-QL-XI-92-10
